Gene set: Genes Down-Regulated In HD Grade 2 Markers In Human Cerebellum (HG-U133B) GSE3790
Species: Homo sapiens
Database: Enrichr library HDSigDB Human 2021
Study: GSE3790
Set type: gene signatures collected for Huntington's disease research
Resource: https://www.hdinhd.org/

Genes (19):
- SLC16A6 (solute carrier family 16 member 6)
- ITFG1 (integrin alpha FG-GAP repeat containing 1)
- ELAVL2 (ELAV like RNA binding protein 2)
- DCLK1 (doublecortin like kinase 1)
- NAP1L5 (nucleosome assembly protein 1 like 5)
- TMEM163 (transmembrane protein 163)
- SERF1A (small EDRK-rich factor 1A)
- SERF1B (small EDRK-rich factor 1B)
- SVOP (SV2 related protein)
- TMTC4 (transmembrane O-mannosyltransferase targeting cadherins 4)
- ERICH3 (glutamate rich 3)
- CIRBP (cold inducible RNA binding protein)
- CPLX2 (complexin 2)
- MRAP2 (melanocortin 2 receptor accessory protein 2)
- SNCA (synuclein alpha)
- SLC2A13 (solute carrier family 2 member 13)
- EOMES (eomesodermin)
- MBTPS2 (membrane bound transcription factor peptidase, site 2)
- MIR9-2HG (MIR9-2 host gene)
